RAC1
Homo sapiens, Harmonizome dataset CM4AI KOLF21J CRISPRi Gene Perturbation Atlas

ras-related C3 botulinum toxin substrate 1 (rho family, small GTP binding protein Rac1). The protein encoded by this gene is a GTPase which belongs to the RAS superfamily of small GTP-binding proteins. Members of this superfamily appear to regulate a diverse array of cellular events, including the control of cell growth, cytoskeletal reorganization, and the activation of protein kinases. Two transcript variants encoding different isoforms have been found for this gene. [provided by RefSeq, Mar 2009] (NCBI Entrez Gene Database, 5879)

Set type: gene perturbation
Association: gene-gene perturbation associations by differential expression of gene A following perturbation of gene B
Measurement: gene expression by RNA-seq

Increased expression (246):
HAO1, GATA4, SLC5A11, GAB3, DEFB135, CTRL, PDE1B, RPL3L, PADI3, HTR1B, SLC52A1, CFAP119, AKNAD1, ZFP57, KCNIP3, SLC17A6, MOGAT3, LOC124902436, PIEZO2, CXorf58, MICAL2, SOX21, PLA2G4B, CD19, MS4A4A,
CABP4, SERPINA10, SLC6A2, TAS2R38, RAET1G, MS4A6E, NTRK2, MYCBP, GJA9, LAPTM5, UPK3B, PDE6C, SPOCK2, GJB3, TXNDC8, BTC, SSTR5, OOEP, DLX4, SLC39A4, UBE2U, GCKR, TRPV5, ALDH1A1, PERP,
LCN12, ADH1A, SLC30A2, TSGA13, PON1, TNNI1, GLYAT, OSGIN1, NCF1, SKOR1, GJB5, GJB1, KCNJ1, HMGN4, CIMIP2C, TAS2R60, HBG2, RHCG, DUSP8, FOXN4, CEACAM5, MYEOV, TSPAN1, OR52E4, UGT2B7,
UNC93A, OTOS, GIPC3, TMEM278, ADAMTSL4-AS2, CPNE8-AS1, H3C14, LHFPL7, IHO1, DNAAF6, GGTA1, PHF24, DEFB108B, F5, ABCA9, CBLN3, MEOX2, DAO, NXPE1, TRIM60, IRF4, PCDHB12, OAS2, ACTL10, ACTL8,
SIM2, TBX3, PRRT4, ABCA8, C4orf50, HNF1B, PTH, BLNK, MPPED1, VCX3B, PGA3, MTMR11, ARMS2, SPDYE6, SMC1A, PRAP1, MRLN, ERICH3, SYN3, EFCAB9, CXCR4, CXCR5, ERICH6B, GOLGA6B, HPX,
KRTAP19-6, CCL27, IL17REL, ZNF534, FITM1, MST1, LPAR5, BATF2, ZP1, NGB, APOH, FOXP2, CCDC27, RSPH10B, TSPAN19, NAT2, KCNA7, ESPNL, OTP, CPN1, PLA2G5, FCER1G, NLRP14, PLOD3, RBBP8NL,
CCNI2, P2RY13, COX7B2, SLC22A24, P2RX2, LOC124906892, CTXN2, OCM, TPPP2, VAV1, PRR35, TICAM1, TMEM156, ZNF165, SLC22A7, SPACA1, CDC14C, FOXG1, IRX1, CD38, HES2, EPHB3, TLDC2, ZC2HC1B, NABP2,
INSL6, WFDC11, SPDEF, IL37, NXF2, MAGED4, CGA, PARP15, ATOH1, MSLN, THEM5, CPLX4, MSANTD1, MYL5, ADAM29, MXI1, DPP10, AKAP8, IKZF5, C1orf105, GPAT3, TMEM100, USP4, ATP2B4, SLC25A35,
FPR3, RAD21L1, KIT, REPS1, MAOA, DAXX, TJP2, MAP3K19, ADPGK, FBXO15, BYSL, RNF220, CMBL, DHX36, BCL11B, CEP57L1, ZNF677, MTAP, UBXN6, FBXW10, EIF2S3, INSC, ANKRD33B, POLR1B, WDR13,
WWP1, RPL5, DYNLRB1, UNC5B, IDO1, ERO1B, HSBP1L1, CTTN, AUH, HMBOX1, PCYOX1, ARMC1, SNCB, TRAF6, GRIK2, MRAP2, UBA5, ZNF445, MAPRE3, NSMCE3, COQ4

Decreased expression (147):
RAC1, ZNF572, ELL3, CNTD1, FAM133B, DNAAF2, NAT1, CYP3A7, OR2A42, SEMA4G, C16orf54, PRSS35, SIK1, SYNDIG1L, PRLR, TOB1, TCL1B, FNDC7, AHSP, NUDT18, PLOD1, CYP26A1, HLA-DPA1, GNRH1, NFE2,
KIF12, FAM90A1, DEGS2, CATSPERZ, PHETA1, PGGHG, TFF3, PRDM7, POU2F3, CFAP52, C1QTNF2, BHLHA9, HAPLN2, CDK5, S1PR1, DEDD2, PCDHA6, CARD14, COBL, ATXN7L2, SAXO5, SLA, FNDC8, NRP2, NPM2,
CHI3L2, EMP1, RFX1, ADAM11, FAM222A, SYN2, MGME1, HNRNPC, TSLP, BAIAP3, AMH, MDGA1, HS3ST6, FH, KLK6, NGFR, NDUFA11, DLEC1, TAGLN, ZNF764, ANAPC2, IL11, ADCY2, CXCL14, HSF5,
CD37, NME2, MID1, LEPR, PALS2, ZBTB49, PTCD1, ABCB5, THBS2, BICD2, FAM107B, ADCY6, ANO8, USP47, TMEM106C, CHCHD3, FAM194C, THUMPD3, PGF, GJA1, FURIN, HSPB8, RPL21, PRCD, RAB11FIP5,
ZZEF1, CNNM3, ZNF385C, PKIG, FERMT2, DOCK10, PLAAT3, ITGB5, SBDS, CD82, MCRIP2, ARPC5L, PARM1, RBPJL, C22orf15, SLC30A7, LYSMD3, NDUFB6, RBMXL1, CRIPT, RNF121, TMOD3, HIPK2, GBF1, FABP5,
ZNF2, RADX, NUDT2, CCDC80, PNP, TPM1, CTXN1, MAZ, ARHGAP11A, GLRA1, ADGRF3, DAG1, USP35, TLR5, HORMAD2, SLC71A2, COL8A1, WNK2, SFTPD, ATAD3B, GNPTAB, ZNF23
